Gene list: netilmicin-6005
Species: Homo sapiens
Database: Harmonizome dataset CMAP Signatures of Differentially Expressed Genes for Small Molecules
Set type: small molecule perturbation
Association: gene-small molecule associations by differential expression of gene following small molecule perturbation
Measurement: gene expression by microarray

Increased expression (100):
TUBA3C, COL1A1, NTRK3, MINDY2, MRTFA, ADCK2, FPR3, KIF25-AS1, DUSP6, ATF6B, SRSF7, KLHL20, ARNT, AFDN, CCDC28B, ZZEF1, NCKIPSD, EFNA3, GPR161, BRINP2, SOCS3, NRP2, EMCN, MAP2, PEAK1,
COL5A1, TAPBP, WNT16, MICOS10P1, OAS1, EPOR, BTF3P11, XIAP, TRIM5, WIZ, SMARCD1, OAS3, HTR4, HFE, PIK3IP1, NR2F1, TIMM17A, ACBD4, KMT2A, LRP5L, NAB1, KLF12, MTA1, ASAP3, CEACAM6,
IFNA14, TMEM63A, SPOCK2, KDM4C, TRD, ALDH3B1, CD22, JRK, NPY1R, BAIAP3, IFITM1, KRT9, DPF1, TRDMT1, TMLHE, CUL7, MCAM, CADM4, SUGP1, ESR2, APOC2, DFFB, S100A9, SRCAP, IFI27,
GYPB, ORAI2, HIPK3, RUNX1, DNAJB12, WAPL, SLC24A1, DOCK5, PRR5, FEZ2, IFIT1, TTLL1, OR7E47P, TBKBP1, ISG15, PCGF2, LINC00339, IFI6, SERPINI2, PODNL1, CSF2RA, IFI35, PLXNC1, MAPK11, PPFIBP2

Decreased expression (99):
- ACAD10 (acyl-CoA dehydrogenase family member 10)
- ACSL4 (acyl-CoA synthetase long chain family member 4)
- ALS2CL (ALS2 C-terminal like)
- APBB3 (amyloid beta precursor protein binding family B member 3)
- ARC (activity regulated cytoskeleton associated protein)
- ARHGDIG (Rho GDP dissociation inhibitor gamma)
- ATAD5 (ATPase family AAA domain containing 5)
- ATF7IP2 (activating transcription factor 7 interacting protein 2)
- ATP13A2 (ATPase cation transporting 13A2)
- B9D2 (B9 domain containing 2)
- BCORL1 (BCL6 corepressor like 1)
- BPHL (biphenyl hydrolase like)
- BTF3P12 (basic transcription factor 3 pseudogene 12)
- C5AR2 (complement C5a receptor 2)
- CAPN15 (calpain 15)
- CCP110 (centriolar coiled-coil protein 110)
- CD83 (CD83 molecule)
- CDADC1 (cytidine and dCMP deaminase domain containing 1)
- CDKN2D (cyclin dependent kinase inhibitor 2D)
- CHST8 (carbohydrate sulfotransferase 8)
- CRIP1 (cysteine rich protein 1)
- CRYBB2P1 (crystallin beta B2 pseudogene 1)
- CYP2B7P (cytochrome P450 family 2 subfamily B member 7, pseudogene)
- DAPP1 (dual adaptor of phosphotyrosine and 3-phosphoinositides 1)
- ERMAP (erythroblast membrane associated protein (Scianna blood group))
- FAM120C (family with sequence similarity 120 member C)
- FAM169A (family with sequence similarity 169 member A)
- FBXO31 (F-box protein 31)
- GABRA2 (gamma-aminobutyric acid type A receptor subunit alpha2)
- GPATCH3 (G-patch domain containing 3)
- GSTA4 (glutathione S-transferase alpha 4)
- H2BC15 (H2B clustered histone 15)
- HOXA4 (homeobox A4)
- HOXD11 (homeobox D11)
- HYI (hydroxypyruvate isomerase (putative))
- IFT140 (intraflagellar transport 140)
- IL1RAPL2 (interleukin 1 receptor accessory protein like 2)
- INO80D (INO80 complex subunit D)
- JUNB (JunB proto-oncogene, AP-1 transcription factor subunit)
- KLHL28 (kelch like family member 28)
- KLK5 (kallikrein related peptidase 5)
- KREMEN2 (kringle containing transmembrane protein 2)
- LAMA3 (laminin subunit alpha 3)
- LIN7B (lin-7 cell polarity scaffold B)
- LOC100286895 (cell division cycle 27 homolog pseudogene)
- LPAR3 (lysophosphatidic acid receptor 3)
- LRRC20 (leucine rich repeat containing 20)
- LSM14B (LSM family member 14B)
- LTBP2 (latent transforming growth factor beta binding protein 2)
- MAP9 (microtubule associated protein 9)
- MON1B (MON1 vesicular trafficking associated B)
- MRAS (muscle RAS oncogene homolog)
- MTCP1 (mature T cell proliferation 1)
- NAG18
- NCK2 (NCK adaptor protein 2)
- NES (nestin)
- NEUROD4 (neuronal differentiation 4)
- NPFFR1 (neuropeptide FF receptor 1)
- ONECUT2 (one cut homeobox 2)
- OSMR (oncostatin M receptor)
- OTUB2 (OTU deubiquitinase, ubiquitin aldehyde binding 2)
- OVOL1 (ovo like transcriptional repressor 1)
- PCOTH (prostate and testis expressed opposite C1QTNF9B and MIPEP)
- PDE8B (phosphodiesterase 8B)
- PIGQ (phosphatidylinositol glycan anchor biosynthesis class Q)
- PKD1L1-AS1 (PKD1L1 antisense RNA 1)
- PLCB3 (phospholipase C beta 3)
- PMCH (pro-melanin concentrating hormone)
- PTPRS (protein tyrosine phosphatase receptor type S)
- RBFOX1 (RNA binding fox-1 homolog 1)
- RNASEL (ribonuclease L)
- RPAP2 (RNA polymerase II associated protein 2)
- SAV1 (salvador family WW domain containing protein 1)
- SLC22A14 (solute carrier family 22 member 14)
- SLC41A3 (solute carrier family 41 member 3)
- SPATA2L (spermatogenesis associated 2 like)
- SPINK5 (serine peptidase inhibitor Kazal type 5)
- SPRR2B (small proline rich protein 2B)
- SPRY2 (sprouty RTK signaling antagonist 2)
- TBX19 (T-box transcription factor 19)
- TCTA (T cell leukemia translocation altered)
- TENT5C (terminal nucleotidyltransferase 5C)
- THBS3 (thrombospondin 3)
- THNSL2 (threonine synthase like 2)
- TIMM50 (translocase of inner mitochondrial membrane 50)
- TMEM183A (transmembrane protein 183A)
- TMEM254 (transmembrane protein 254)
- TNFSF9 (TNF superfamily member 9)
- TOP6BL (TOP6B like initiator of meiotic double strand breaks)
- TRMT9B (tRNA methyltransferase 9B (putative))
- USP19 (ubiquitin specific peptidase 19)
- VCPIP1 (valosin containing protein interacting protein 1)
- ZBTB22 (zinc finger and BTB domain containing 22)
- ZBTB33 (zinc finger and BTB domain containing 33)
- ZNF711 (ZFX family zinc finger ZNF711)
- ZNF770 (zinc finger protein 770)
- ZNF804A (zinc finger protein 804A)
- ZNF816 (zinc finger protein 816)
- ZNF862 (zinc finger protein 862)
